# TNK2

Organism: Homo sapiens
Source: CM4AI KOLF21J CRISPRi Gene Perturbation Atlas, Harmonizome

Up-regulated genes (222):
GAL3ST2, PADI3, ALG10B, SNX14, SUPT7L, ULBP3, TSPAN32, TRPM8, CASKIN2, TAS1R2, KHDC1L, IL22RA1, CER1, SPINT4, GRM2, BPIFB1, WNT2, EXOSC8, MARCHF4, SLC25A2, ODF1, FRMPD1, SPMAP2L, NR4A3, ZFAND4,
SUN2, GATA5, OR2AE1, ZFP57, PAPOLB, OR52K1, KCNV1, TEX55, CYP3A4, MEIOSIN, SCN10A, NKX2-2, NAV1, KCNMB1, PAX5, BCL2A1, TNFSF15, HAMP, TMEM254, OR13A1, ORM2, S100A5, INPP5K, ZNF419, AVPR1A,
DDTL, SPATA33, ATP10B, IRX5, SHOX2, ZNF396, C1QL2, SPCS3, CEP89, BRD2, SPATA46, PODN, CXorf58, TBC1D3L, KAT14, CFAP99, LPO, NTRK1, ZDHHC23, NT5C1A, WNT11, KCNA5, CATSPERZ, PTGER1, TEX13C,
CXCR6, CEACAM8, KRABD3, COX7A1, FOXP3, RSPH6A, SLC6A20, KY, H2BC3, CCDC13, PTGFR, AQP10, GGCX, HIRIP3, TMEM151A, OR5A1, LCP1, GATA1, TMEM217, NDRG1, ALDH3B2, SAMD15, PASD1, ARSF, NECTIN4,
PITX2, CELA2A, NTRK2, TBX20, PCDHGA11, PKDREJ, HKDC1, MYOM3, UGT2B7, OTP, CNKSR2, COL7A1, EFCAB9, APOBEC3A, PLCZ1, GGT5, SIGLEC9, SELENOS, LOC114841035, CSTA, CDC50A, FXYD2, PRG2, PROZ, ST6GALNAC1,
ZNHIT1, TJP1, NLRP7, ACP7, GPR50, TRPV6, SPAM1, GBGT1, PTN, CLDN14, OR56A5, CATIP, GOLGA8T, ANKRD62, ZGLP1, ZNF609, DNAJC22, HRG, AQP9, SPACDR, CABP7, PLEK2, CNGB1, CNTNAP4, PLA2G3,
SIGLEC1, ZEB2, GPT, RNASE6, LRTM2, GNAO1, MAP1LC3C, CISH, CD177, PON1, MIP, OR5V1, CIMIP6, CCN1, TMPRSS11F, TMEM275, PTGS2, SBK3, SMYD1, DNAH9, SLC4A1, ZNF492, CAMK2A, NELL1, TNFSF10,
SV2C, H2AJ, CARD6, ADAM21, SCG2, CARNS1, SPINK14, LYVE1, BTC, CCDC27, DEFB119, FSHR, GPR75, NTM, HPR, PSORS1C1, PTGDR2, NLK, GSC, ERMN, ITPRID1, PABPC4L, NUTM2D, SYT5, LRRD1,
IL12A, TNFAIP3, SPACA3, BAAT, RLBP1, LY6L, SOCS3, CCR7, STRC, SERPINB8, RNF10, SCGB3A1, SDSL, PPBP, MED22, AKR1C4, OR10G3, PRDM6, NPIPA8, ANKRD53, PDCL2, RBM33
